# LJP006 SKBR3 24H-CGP-60474-10

Organism: Homo sapiens
Source: Enrichr library LINCS L1000 Chem Pert
Set type: genes differentially expressed after treatment with a drug or compound
Resource: https://clue.io/

Up-regulated or higher (100):
- ABCA1 (ATP binding cassette subfamily A member 1)
- ABCG1 (ATP binding cassette subfamily G member 1)
- ACOT13 (acyl-CoA thioesterase 13)
- ADA (adenosine deaminase)
- ADD3 (adducin 3)
- ADH1B (alcohol dehydrogenase 1B (class I), beta polypeptide)
- ALDH5A1 (aldehyde dehydrogenase 5 family member A1)
- ANXA1 (annexin A1)
- APPBP2 (amyloid beta precursor protein binding protein 2)
- ATF3 (activating transcription factor 3)
- ATP2C1 (ATPase secretory pathway Ca2+ transporting 1)
- BHLHE40 (basic helix-loop-helix family member e40)
- BID (BH3 interacting domain death agonist)
- BSG (basigin (Ok blood group))
- CADM1 (cell adhesion molecule 1)
- CAV1 (caveolin 1)
- CAV2 (caveolin 2)
- CCL20 (C-C motif chemokine ligand 20)
- CCL5 (C-C motif chemokine ligand 5)
- CELF2 (CUGBP Elav-like family member 2)
- CEP350 (centrosomal protein 350)
- CEP70 (centrosomal protein 70)
- CFLAR (CASP8 and FADD like apoptosis regulator)
- CKB (creatine kinase B)
- COL1A2 (collagen type I alpha 2 chain)
- COL4A5 (collagen type IV alpha 5 chain)
- COL5A2 (collagen type V alpha 2 chain)
- CYBRD1 (cytochrome b reductase 1)
- DLX2 (distal-less homeobox 2)
- DMD (dystrophin)
- DST (dystonin)
- ERBB4 (erb-b2 receptor tyrosine kinase 4)
- EREG (epiregulin)
- FAM8A1 (family with sequence similarity 8 member A1)
- FBN1 (fibrillin 1)
- FBXL5 (F-box and leucine rich repeat protein 5)
- FHL1 (four and a half LIM domains 1)
- FOSB (FosB proto-oncogene, AP-1 transcription factor subunit)
- FST (follistatin)
- GNAI1 (G protein subunit alpha i1)
- GPX3 (glutathione peroxidase 3)
- HACD1 (3-hydroxyacyl-CoA dehydratase 1)
- HCLS1 (hematopoietic cell-specific Lyn substrate 1)
- IDE (insulin degrading enzyme)
- IFITM1 (interferon induced transmembrane protein 1)
- IFRD2 (interferon related developmental regulator 2)
- IGF2BP3 (insulin like growth factor 2 mRNA binding protein 3)
- IGFBP2 (insulin like growth factor binding protein 2)
- IGFBP7 (insulin like growth factor binding protein 7)
- IL2RG (interleukin 2 receptor subunit gamma)
- IRS1 (insulin receptor substrate 1)
- ITGA4 (integrin subunit alpha 4)
- ITM2A (integral membrane protein 2A)
- JADE2 (jade family PHD finger 2)
- JUN (Jun proto-oncogene, AP-1 transcription factor subunit)
- KLF9 (KLF transcription factor 9)
- KRCC1 (lysine rich coiled-coil 1)
- LAGE3 (L antigen family member 3)
- LAMP3 (lysosome associated membrane protein 3)
- LOX (lysyl oxidase)
- LRRC17 (leucine rich repeat containing 17)
- LTBP1 (latent transforming growth factor beta binding protein 1)
- MAOA (monoamine oxidase A)
- MARCHF6 (membrane associated ring-CH-type finger 6)
- MBNL2 (muscleblind like splicing regulator 2)
- MT1E (metallothionein 1E)
- MT1F (metallothionein 1F)
- MXI1 (MAX interactor 1, dimerization protein)
- NIBAN1 (niban apoptosis regulator 1)
- NKTR (natural killer cell triggering receptor)
- NME4 (NME/NM23 nucleoside diphosphate kinase 4)
- NQO2 (N-ribosyldihydronicotinamide:quinone dehydrogenase 2)
- NR4A2 (nuclear receptor subfamily 4 group A member 2)
- PCK1 (phosphoenolpyruvate carboxykinase 1)
- PLBD1 (phospholipase B domain containing 1)
- PLPP1 (phospholipid phosphatase 1)
- PRKACB (protein kinase cAMP-activated catalytic subunit beta)
- PTGS1 (prostaglandin-endoperoxide synthase 1)
- PTPRD (protein tyrosine phosphatase receptor type D)
- RCBTB2 (RCC1 and BTB domain containing protein 2)
- RHOQ (ras homolog family member Q)
- ROBO1 (roundabout guidance receptor 1)
- SLC26A2 (solute carrier family 26 member 2)
- SMC1A (structural maintenance of chromosomes 1A)
- SRPRA (SRP receptor subunit alpha)
- STC1 (stanniocalcin 1)
- TFPI2 (tissue factor pathway inhibitor 2)
- TGFA (transforming growth factor alpha)
- TGOLN2 (trans-golgi network protein 2)
- THBS4 (thrombospondin 4)
- TRA2A (transformer 2 alpha homolog)
- TSPAN1 (tetraspanin 1)
- TTC3 (tetratricopeptide repeat domain 3)
- TXNIP (thioredoxin interacting protein)
- WDR45 (WD repeat domain 45)
- WWTR1 (WW domain containing transcription regulator 1)
- XIST (X inactive specific transcript)
- ZIC1 (Zic family zinc finger 1)
- ZNF91 (zinc finger protein 91)
- ZSCAN18 (zinc finger and SCAN domain containing 18)

Down-regulated or lower (118):
ILF2, CDC25A, NUP62, TXNRD1, MSMO1, HMGCS1, DAG1, ZNF217, LIMCH1, KDM5D, TWF2, OPN3, ATP1B1, HSD17B2, LBR, GCH1, KRT7, ERBB2, UBE2C, SNRNP40, PNP, TYMS, HSPA1A, RNPS1, RAE1,
IDI1, SMCO4, ADO, SMARCE1, KRT14, MYC, VAPB, CKS1B, HSP90AA1, NUCKS1, WIPF2, SCAND1, SDHC, MED24, EIF4A3, INTS3, INHBB, CSTF1, SLPI, TM9SF3, RRM2, PSMD3, NFKBIA, KPNA2, TBL1XR1,
MTHFD2, PTPRE, EEF1A2, KRT15, GDI2, EIF1AY, FGB, S100A9, MSL1, PSMA7, FGFR2, KRT23, SLC24A3, TXLNA, DHCR24, STAU1, RAB22A, CASC3, XBP1, TFRC, B4GALT5, TMPO, ACTB, CALML3, SNRPB,
VAPA, ALCAM, NET1, CDC6, ZWINT, JCHAIN, CDC20, EZH2, TOP2A, CD24, UBAP2L, ARF6, BMP7, APEX1, CSE1L, CDK1, SDC1, AHNAK, RIN2, SMC4, DPYSL2, EIF4A1, KRT19, GARRE1, STIP1,
YBX3, MELK, NKX3-1, PCNA, CEBPB, HSPA8, KRT5, AQP3, AKR1B10, RAB11FIP1, S100A7, CDC42, DDX3Y, CANT1, CCNA2, G3BP1, NOP56, HSPH1
